CPC006 MCF7 24H-bibr1532-80.0
Homo sapiens, Enrichr library LINCS L1000 Chem Pert

Set type: genes differentially expressed after treatment with a drug or compound
Resource: https://clue.io/

Up-regulated or higher (93):
ABHD6, ADAM11, ADCYAP1, ADH5, ADRA2B, AKR1C3, ALDH3A1, ALMS1, APMAP, APOE, ARG2, ARHGAP12, ARHGEF10, ARID5B, ASMTL, ASRGL1, ATP5F1D, BMP7, BNIP3, C2CD5, CAD, CAV1, CBLL1, CCL25, CCR9,
CD209, CDC14B, CDH3, CDHR1, CEBPZ, CEP76, CFH, CHKB, CPD, CYP2R1, DAPK1, DICER1, DKK3, DNAJB4, DPM2, DR1, EDA, EDA2R, ERLIN1, FAM135A, FBXO9, FOXC2, HLA-DRA, HNRNPH2, HOMER2,
HSD17B11, IPO7, IRS4, ITGA8, JPT2, JUND, KIF15, KRT5, LAMB4, LAP3, LAX1, MACROH2A1, NPEPL1, OGFRL1, PAX4, PKLR, PLCE1, PLXDC1, PLXNA1, PPP1R14B, PROS1, PTK2B, PTPRC, RAD50, REEP4,
RFX1, RPA1, RPL18, RREB1, RRP1B, SLC25A13, SLC26A1, SNCA, SOX11, STK10, TALDO1, TANC2, TMEM230, TXNRD1, UBQLN2, WFDC8, ZNF148, ZWINT

Down-regulated or lower (53):
- ADCY2 (adenylate cyclase 2)
- AMD1 (adenosylmethionine decarboxylase 1)
- ANK2 (ankyrin 2)
- ARL1 (ARF like GTPase 1)
- ASGR1 (asialoglycoprotein receptor 1)
- BABAM2 (BRISC and BRCA1 A complex member 2)
- BACH1 (BTB domain and CNC homolog 1)
- BFAR (bifunctional apoptosis regulator)
- BHMT2 (betaine--homocysteine S-methyltransferase 2)
- C2CD2 (C2 calcium dependent domain containing 2)
- CA12 (carbonic anhydrase 12)
- CACNG1 (calcium voltage-gated channel auxiliary subunit gamma 1)
- CADM4 (cell adhesion molecule 4)
- CAPN9 (calpain 9)
- CASK (calcium/calmodulin dependent serine protein kinase)
- CCL8 (C-C motif chemokine ligand 8)
- CD7 (CD7 molecule)
- CENPC (centromere protein C)
- CLTC (clathrin heavy chain)
- CMA1 (chymase 1)
- COL4A6 (collagen type IV alpha 6 chain)
- COL5A1 (collagen type V alpha 1 chain)
- CYB5B (cytochrome b5 type B)
- CYP2C9 (cytochrome P450 family 2 subfamily C member 9)
- DCAKD (dephospho-CoA kinase domain containing)
- DDX19A (DEAD-box helicase 19A)
- DDX27 (DEAD-box helicase 27)
- DNAJB5 (DnaJ heat shock protein family (Hsp40) member B5)
- DNAJC1 (DnaJ heat shock protein family (Hsp40) member C1)
- DUSP4 (dual specificity phosphatase 4)
- EED (embryonic ectoderm development)
- EML3 (EMAP like 3)
- FLAD1 (flavin adenine dinucleotide synthetase 1)
- FLJ11292
- FOLH1 (folate hydrolase 1)
- GAP43 (growth associated protein 43)
- GAS7 (growth arrest specific 7)
- GMNN (geminin DNA replication inhibitor)
- GPX7 (glutathione peroxidase 7)
- GUCY1A2 (guanylate cyclase 1 soluble subunit alpha 2)
- HPCA (hippocalcin)
- HPRT1 (hypoxanthine phosphoribosyltransferase 1)
- IKBKE (inhibitor of nuclear factor kappa B kinase subunit epsilon)
- KIFBP (kinesin family binding protein)
- PAK4 (p21 (RAC1) activated kinase 4)
- PKIG (cAMP-dependent protein kinase inhibitor gamma)
- PSME2 (proteasome activator subunit 2)
- RALB (RAS like proto-oncogene B)
- RPL39L (ribosomal protein L39 like)
- SACK1E (scaffolding CK1 anchoring protein E)
- TIMM17B (translocase of inner mitochondrial membrane 17B)
- TMEM267 (transmembrane protein 267)
- TUBB6 (tubulin beta 6 class V)
